Gene set: BRD-A19500257_geldanamycin_HCC515_6.0_h_10.0_um
Species: Homo sapiens
Database: Harmonizome dataset LINCS L1000 CMAP Signatures of Differentially Expressed Genes for Small Molecules
Set type: small molecule perturbation
Association: gene-small molecule associations by differential expression of gene following small molecule perturbation
Measurement: gene expression by L1000 assay

Increased expression (439):
IL1R2 TIMP3 TMEM176B GNA15 DDX17 EYA2 IGKC FBLN1 SERP1 JMJD6 CRISP3 DNAJB9 EPB41L3 MLLT11 RNASE6 SELENBP1 TLR4 ARFGAP3 TGM2 ABHD3 TJP2 GPRC5A STAG3 LMO4 ASS1
PPIB MNDA CD27 SEC63 IGLV3-19 COL6A2 EIF4G1 FCGR1BP MUC5B PRAME HSPE1 SEC13 NEBL DNAJC10 GPER1 PCLO TMEM50B NES KCTD5 ITGAM DDOST DENND1B PEG3 MZB1 TBL1X
IGKV3-20 SEL1L ARL1 TSC22D1 RARRES1 HSPA1A HSP90AA1 TMED7 MS4A3 MICAL2 CAPN6 SNCA S100A9 SNX11 DLK1 AKAP8 IBTK XPOT P4HA2 CST3 SRP19 CCL18 EXOSC4 TPD52L1 TRIB3
HSD17B7 TSPYL2 CKAP4 PDXK SPCS3 S100A8 MICB ZDHHC11 HEATR1 TMEM214 CLDN10 IGHD FOLH1 TFG FKBP14 CXCL13 SELENOW SORBS2 NRN1 COBL BET1 CRELD1 PSAT1 AGR2 CYB5R2
GLRX LPAR1 FOS COL5A1 MBNL2 HSPA5 ESRP1 HYOU1 DOCK9 PTP4A1 PSMD10 PPP1R3C AARS1 ARHGEF2 HBB DNAJA1 MEIS1 TSKU CRISPLD2 LCN2 TRIM2 SSR4 ITPR1 PDIA3 ECM1
NEAT1 GSTP1 ELAPOR1 ELANE CD24 OPN3 SEC24D FOLR1 CALR ACSL3 NUPR1 ARMCX6 ARMCX3 TTC3 XIST IGL HSP90AB1 B4GALT1 SCD CASP7 SERINC3 P4HB PDIA4 WIPI1 MYO6
HMGCS1 SLC33A1 ISLR FTH1 RCAN1 IDI1 HSPA13 CHN1 CANX CSRP1 SCGB2A1 MAP7 HSPD1 STK17B ME1 FTO KCTD12 COL1A1 COL3A1 PDIA6 LAMP3 TGFBI MSMO1 LTF SPINT2
HSPA2 PRKCZ OLFML3 MGAM NFAT5 CCND2 ENPP2 CORO1A ITGB6 DNAJC3 POSTN ASNS CYB561 POU2AF1 MAOB HSPB8 UAP1 GMPPB SPATS2L TBX3 CA1 RPL38 GNE WFS1 ANO1
TACC2 CRELD2 RNASE4 CFB PCDH9 TCEAL9 MS4A1 CYP51A1 CLIC5 VEGFA ODC1 PLS1 TPBG IQGAP1 CHORDC1 ZBTB38 FADS1 BAD AQP3 MNAT1 AKAP17A PRG2 LTBP1 HSPA8 KRT19
ACBD3 TSPAN13 CDK2AP2 CRYAB PDE4DIP BRD2 FZD2 TMEM41B RGS2 ERO1A SLC35B1 CFD CLC GLUL FCER1G EVL MUC4 LRRC17 TPD52 UFM1 SDF2L1 LYST FXYD3 DCN P3H2
FICD FYB1 TIMM17A FKBP11 RAD9A PAPSS2 RGCC RPL27A CYB5R1 HSPA6 ALDH1A1 EFEMP1 SLIT2 MS4A6A ST13 TMEM176A MANF COL6A3 IFRD1 SRPRB JCHAIN NDRG2 TM9SF3 NANS WARS1
NFE2L1 STIP1 COL5A2 CKS2 CAMK2N1 MAOA MTA1 RBM47 ZBTB18 CX3CR1 CSTA ATP2A2 IGLJ3 NTRK2 SEC31A HMOX1 S100P ENC1 GUSBP11 AHSA1 NSDHL PFKM NPC2 HERPUD1 CCR7
RYBP MARCHF6 DNAJB4 SFTPA2 ERO1B IGLV2-23 SULT1A1 HSPH1 MAGT1 FLRT2 ERP44 TKT DHCR7 COL1A2 KDELR3 SLC39A14 BMP4 NIBAN1 TRAM1 NGRN OLFM4 GARS1 OSR2 CPM FOXC1
CES1 KRT4 NUCB2 TPM4 EDEM1 PYCR1 SRGN SERPINH1 CD52 SAT1 XBP1 TSPYL5 PFKL PENK SLC2A3 SEC23B CETN2 DDIT3 PIK3R1 CDH1 IGKV4-1 HOXB2 TES PTPRD BASP1
FBN2 H2BC8 SERPINB5 CACYBP RPS11 GRWD1 SLC1A1 SEL1L3 CBS GOLGB1 ATF4 COL6A1 WIF1 CRABP1 LPAR2 BAG3 GABRP COBLL1 GFPT1 CD163 PKP1 ZNF589 PRUNE2 NKX3-1 PPP1R15A
CEACAM6 CTSZ LIMCH1 IKZF1 EIF4B TMED2 CTSG PLOD2 GALNT12 SLC7A11 CXCL9 SERPINA3 IGKV1-5 UCHL1 SULF1 FDFT1 IGFBP4 ALDH2 ALDH6A1 PGGHG SEC24A LOX SPTSSA OAT TARP
HLA-DQA1 UPF3B MYDGF MEST EIF2AK3 CTSH TXNDC15 TRBC1 TENT5A IGHM CDC42EP3 MAP2K6 MORF4L2 DNAJB1 MSMB FCGR3B GOT1 HPGD HSPB1 MBOAT7 1060P11.3 RPL10 ADCY7 DERL2 HSP90B1
VNN1 RRBP1 STK26 CREB3L2 TMEM243 SIK1 CHMP4A FNDC3A NXN KRT7 DPT CYP1B1 MTMR4 SLPI

Decreased expression (421):
ARL4C, KRT1, DERA, MSH6, PLCB3, RBBP8, YWHAB, TXN, NELL2, ZNF217, SCNN1A, TMEM158, CCDC85B, GNAS, COL18A1, PLA1A, ZMYM2, GSTM3, FZD5, CD58, ITK, MT2A, LGALS3, TYRP1, TRIB2,
SDC4, CDC20, TUBA4A, ITGA6, TUBB2A, PERP, REV3L, TKTL1, CD47, ZCCHC24, CTNND1, TOX3, RHOBTB3, INAVA, EREG, APOB, CHGB, FGB, IGFBP5, CDH2, KYNU, CXCL3, SCGB2A2, CARMIL1, B4GALT5,
EFNB2, CFI, TLE1, SLCO4A1, EPS8, S100A7, SPINK1, E2F3, GAL, REEP1, SPRY2, RBM3, DPYSL3, DNAJA3, PTPRZ1, CST1, FABP5, TGIF1, TMSB15A, RIGI, TNFAIP6, ITGB5, SPON2, DDX3Y, PRKAR2B,
MCM3, INHBB, IFRD2, AHNAK2, AKR1C2, LPL, NFE2L2, BCL6, ATP10B, LBH, WT1, VSNL1, THAP11, OXTR, PXMP2, NSG1, FST, POLE2, TFF1, AMIGO2, VCAN, ALDH1A3, KCNJ16, PXDN, MAPT,
CRABP2, CCL2, SPINK5, SATB2, SPRR1B, CPB1, PSD3, SERPINB6, PRKCI, APOD, EMP1, CAV1, FGFR3, ACTA2, IRF1, MTERF3, SEMA4C, KDM3A, BBLN, CST6, IMPDH2, ETS2, TCIM, MYB, USP1,
PLAGL1, LEF1, CD59, S100A2, TPSAB1, ENPP1, HLA-F, OPHN1, PLAT, RPS4Y1, MTF2, PHLDA1, PCMTD2, TCF4, MGP, PDZK1IP1, ADD3, EGR3, MT1H, ALCAM, AKAP12, CHIC2, ZNF586, CKB, AZGP1,
LY6E, PCNA, IGFBP2, CXCL14, TGFB1, CKLF, CEP15, KRT14, AXL, PIP, DLC1, SFRP1, TLCD3A, PODXL, RNF128, HSD17B11, RAD51C, APOA1, MET, SLC4A4, IER3, IGFBP7, CYTL1, NAV3, IL1RN,
EEF1A2, CD44, SERPINA5, SIRT3, PDE4B, KLHL23, CSPG5, NR1H2, EPCAM, DMD, ITGAV, SST, TNC, LTBP2, ENO1, KLF6, SERPINA1, DUSP4, NMU, TNFAIP8, AMBP, CILP, ADGRG6, BEX1, TFPI2,
CXCL12, CYP26B1, MAP4K4, NQO1, H2BC12L, COLEC12, IFI44L, IL1B, SPOCK1, AKR1B10, GSTT1, PARP4, HOXA5, PLAAT4, DKK3, CXCL11, RALGDS, TMT1A, ID4, TFAP2B, LEPROT, RNF167, HMGCS2, RTN1, TIPARP,
TP53I3, AKR1C3, POLG2, IGFBP1, GPNMB, PTGIS, SERPINB9, SRC, OASL, NPY1R, MCM6, CRIP2, PNMA2, FRZB, RBMS1, S100A11, BUB1, HSD11B1, CADM1, CLGN, DEFB1, STX1A, CHRDL1, HTRA1, MGAT4B,
RBP1, TF, SYNJ2, ALDOB, SRPX, GAPDH, ALOX5AP, CDH6, C7, SLC38A1, LY75, RARRES2, MT1HL1, SQOR, EIF1AY, IFITM1, PSMD2, TNFRSF21, SNN, H2BC12, FYN, TSPAN7, TUBB2B, SDC2, PTN,
BAMBI, SOX11, RBP4, PLAC8, ACSL1, CA2, TARBP1, TFF3, GATM, FGG, F2R, LYPD1, CHAC1, LGALS3BP, CD36, ENDOD1, AOX1, SPRR1A, KHDRBS3, C6orf62, PFKP, HES1, GRB14, H4C3, ADAM28,
EPHA3, PECAM1, IFIT1, KRT17, TIMM17B, WEE1, KIF14, HLA-B, MMP7, RFTN1, CD9, QPCT, LAPTM4B, PLP2, DEGS1, KRT10, SOX4, CDH11, MMD, ARPP19, IGHMBP2, PBX3, NFIB, HPCAL1, EPN2,
SELENOP, PRSS3, HLTF, ANPEP, NREP, IL13RA2, CDKN1C, BAX, C2CD5, CAMKK2, FZD7, TM4SF1, MT1M, DSP, FABP4, CENPU, ATP1A1, NTS, CRIP1, DEPP1, AGTR1, ATP1B3, CALML5, GNG11, GMNN,
KRT15, PDGFC, H2AC6, AKR1C1, CXADR, PIM1, KLF10, BZW2, AGRN, PDGFA, CTSW, PKIA, NDP, PLAAT3, FEZ1, ELK3, PDZK1, CPE, FLG, NID1, RNF144A, PTGDS, THBS1, CXCL8, AP1S2,
PLEKHA5, CDCA4, AREG, FHL1, ZFP36L2, OLFM1, CRYBG1, HOXC6, CXCL10, LHX2, SCG3, HOPX, GAP43, PMEPA1, GATA6, CCND1, PROS1, MARCKSL1, SMAD3, DAAM1, AK4, IFI16, DEPTOR, F2RL1, PRKD3,
PLAU, TFAP2A, STON1, HLA-C, CYP3A5, LEPR, TGFBR2, MT1X, CTSS, ALB, CHL1, TGFB3, TBC1D9B, ABCC3, CST7, VGLL4, ANXA1, PON2, GRN, HOMER1, SCG2
